SF-11006-A1
Homo sapiens, Enrichr library LINCS L1000 Chem Pert Consensus Sigs

Set type: genes differentially expressed after treatment with a drug or compound
Resource: https://maayanlab.cloud/sigcom-lincs/#/Download

Up-regulated or higher (243):
TBL1X, SERPINI1, SNAP25, BTK, TBL1XR1, ZNF281, NARF, UCHL5, TBC1D12, USP11, KRAS, FBXL12, SORBS2, FGA, KIF11, RAPGEF5, PAPSS1, ISG20, PRKDC, IRAK3, ID1, CXCL10, MAGEA3, EGLN3, PPP2R1B,
ADIPOR2, MAP7, AQR, ITGAE, CKB, DNAJC12, CD200, CCL20, CNOT4, PDCD4, MCM7, ZFPM2, PLCL2, FBXO5, TNFRSF17, MDK, FGB, MAP3K5, DTL, MCM5, CYB5R2, ANKRD46, SEC24C, UBE2C, GNAI1,
MCM3, MARCKSL1, DNAJC9, ATP10B, CD79A, RBX1, P2RX5, CXCL14, NBPF10, ZHX2, HNRNPA0, FMO5, CYTIP, ADH5, AKR1C1, VCAN, PIAS1, DLG5, SLC30A1, MYO1D, FRAT2, UGT8, UCP2, ZNF217, CASP10,
PRKAR2B, CCNA2, IMPA2, MRPS28, CPS1, MCM2, CSGALNACT1, PGAM1, SLC35E2B, SUV39H1, CBX5, SIRT1, SIK1, GPATCH8, HEPH, ALOX5, SLC39A6, RAB31, IKBKE, TOB1, AURKB, NR3C1, TCIM, CXCL9, IDE,
ROBO1, METTL4, AKR1B10, HMGB3, TPI1, NOL3, BMP2, INTS9, CENPX, HAL, ANP32A, HIC2, LCN2, XRCC6, TMEM255A, BCLAF1, ATP11B, JADE2, NID2, SMC2, PRKCA, DEPDC1, ANK3, MZB1, MICU1,
POU2AF1, GGA1, AKR1C3, PAX5, OIP5, VSNL1, PDZK1IP1, CIAO3, IGF2BP3, PIK3IP1, CD40, BPHL, HMGB2, COA3, NDC80, HLA-DQA1, FA2H, MMP12, MAOA, SETMAR, SST, GSTA1, NUP85, BASP1, MYLK,
CXCL11, MYB, MRPS16, GTPBP1, EEF1D, KLHDC8A, HOXC6, NLGN4X, PSD3, PTPRK, HACD3, GREB1, ERLIN1, GINS2, PTPRZ1, SSBP3, ZWINT, RAD51, PDGFD, LBH, BTG1, PUF60, IMP3, CA12, CD27,
METAP1, AKR1C2, SPTSSA, GREM1, CDC25B, RAB25, FGG, CSTF2T, PSME3, NVL, APOD, FBXO28, TMPO, CKAP4, KIF13B, CDK1, SMCHD1, PLAC8, USP10, DUOX2, DCK, MBTPS1, PLAT, DEFA5, GPATCH2,
VLDLR, POLE2, HDGF, CNOT7, PRDX3, CCR2, CPM, AQP3, RCAN2, ELOVL2, IRF2, GGH, XPO7, SPINK1, TK1, TCL1A, ITGA4, GATM, ARNT2, NUSAP1, EDRF1, STAP2, TSKU, PKM, PLCXD1,
ACSL5, EAPP, RIMS3, PDE4A, CD38, GPX2, YBX3, HMGB1, BCL2L14, HPGD, PDZRN3, S100A7, BCOR, DNA2, NELL2, SEPHS1, TYRO3, NCOA2

Down-regulated or lower (246):
ABAT, ABCA3, ABHD11, ACKR3, ACOT9, ACTN1, ADAMTS1, ADH1B, ADIRF, AHR, AK1, AKAP12, ALDH1A3, ALDH4A1, ANXA1, ANXA3, AP1S2, APOLD1, AQP1, AREG, ASAP2, ASCL1, ATP13A2, ATP6V1D, ATP8B1,
CAMK2N1, CAMP, CAV1, CAV2, CAVIN2, CCL2, CCN1, CCNB1IP1, CCNG1, CD34, CD59, CD93, CDR2, CDR2L, CEACAM6, CETN2, CHMP6, CHRDL1, CLDN3, CLTB, CNN3, COG7, COL6A3, CORO1C, COX7A1,
COXFA4L2, CPVL, CRY1, CRYAB, CTSD, CYP1A1, CYP51A1, DDIT3, DHRS2, DMBT1, DNAJA3, DNAJC1, DRAP1, DST, DUSP1, E2F2, ECM1, EFNB2, EGR1, EIF1AY, EIF2S3, EIF5A, ELOB, EMP1, EMP3,
ERAP1, EZR, F3, FABP4, FADS2, FAM107A, FERMT2, FHL1, FLNA, FN1, FOS, FOSB, FOSL1, FSTL1, FSTL3, G0S2, GADD45A, GALNT1, GLIPR1, GM2A, GNB2, GPM6B, GPR137B, GPRC5B, GPX1,
GPX3, GPX4, GTF2H3, HIGD1A, HLA-DQB1, HMGCS1, HMOX2, HSD17B11, HSPB8, IER3, IFI27, IFI6, IFRD2, INPP1, IRF5, ITGA5, ITGB4, KANK1, KIF1A, KLF6, KRT18, KRT23, KRT7, LAGE3, LDB2,
LMO3, LOXL2, LRRC17, MAPT, MAST4, MCL1, MCTP1, MCUR1, ME2, MGP, MGST3, MICAL2, MITF, MLF1, MMP1, MN1, MSMO1, MT1E, MT1G, MT1H, MT1M, NANS, NCALD, NDUFA3, NFATC3,
NMRK1, NNMT, NOTCH1, NPIPB3, NT5E, OLFML2B, PAPSS2, PDE4DIP, PDGFC, PEBP1, PFKL, PHLDA1, PHLDA2, PIGP, PLEKHO1, PLK2, PLXNA1, PNMA2, POSTN, PPL, PPP1R15A, PPP1R1A, PRSS3, PSMB8, PTGER4,
PTTG1IP, PTX3, PXDC1, QKI, R3HDM4, RANBP9, RBM34, RBP1, RBP4, RELB, RGS1, RGS10, RHOB, RHOC, RNASET2, RNF130, RPS27L, RRAGD, RSL1D1, S100A11, S100A14, S100A2, SACS, SAT1, SCGB1D2,
SCGB2A1, SCGB2A2, SDC4, SELL, SERPINB2, SERPINB5, SERPINE1, SKAP2, SLPI, SMURF2, SNAPC1, SOX9, SRGN, SRPX, SRPX2, SSR3, STC2, STK10, TACSTD2, TFF2, TFPI, TGFBR2, THBS1, THBS4, TIPARP,
TLR4, TNFRSF12A, TNNC1, TNNI2, TNNT1, TOX, TPP1, TSC22D3, TSPAN1, TSPAN4, TWIST1, UBE2G2, VSIG4, WDR1, WSB2, ZMAT3, ZNF160, ZNF224, ZNF586, ZNF652, ZNF91
